Organism: Homo sapiens
Source: Harmonizome dataset Tahoe Therapeutics Tahoe 100M Perturbation Atlas
Set type: drug perturbation
Association: gene-drug perturbation associations by differential expression of gene following drug perturbation
Measurement: gene expression by RNA-seq

Increased expression (100):
ACTG1 GAPDH HSP90B1 RPS16 PDE10A PRRC2C SMAD3 FN1 MT2A LMNA PHLDA1 IGF2 SMYD3 PLOD2 IMMP2L FBL MYOF MYO9B TOP2A FAT1 RPL23 HNRNPH1 EEF1G VIM RORA
AREG SAMD4A GARS1 CENPF RPS21 SRRM2 ATXN1 ANKRD17 RPL34 TMEM165 KHDRBS1 GPC6 MKI67 FBF1 NAV2 RPS3 RBPJ SAMD4B POTEF SND1 DST TENM3 VMP1 CTNND1 CCDC88A
ANKHD1 NUCKS1 PPP6R3 FUS ZKSCAN1 SEPTIN7 ACTR2 HMGA1 PIBF1 MSI2 ERRFI1 PRKCA PCBP2 RNF213 EEF2 MORF4L2 HLA-B ERN1 STAG2 MYH10 EIF3H OGDH ACAP2 GLS2 DUSP5
EGLN3 GNB1 SBF2 FOXK2 TRIO ARHGAP5 SERPINA1 RPS11 TBC1D22A DCBLD2 HNRNPA2B1 RPL13A NDFIP1 ZC3H13 ENO1 TCERG1 SFXN1 TOP1 TTC17 GLG1 APBB2 ARB2A ACTN4 NIPBL ATP6V0A1

Decreased expression (100):
- FTL (ferritin light chain)
- IFIT2 (interferon induced protein with tetratricopeptide repeats 2)
- LAMB3 (laminin subunit beta 3)
- TMSB10 (thymosin beta 10)
- MDM2 (MDM2 proto-oncogene)
- MAP4K4 (mitogen-activated protein kinase kinase kinase kinase 4)
- CEACAM5 (CEA cell adhesion molecule 5)
- NAMPT (nicotinamide phosphoribosyltransferase)
- KRT17 (keratin 17)
- ASPH (aspartate beta-hydroxylase)
- B4GALT5 (beta-1,4-galactosyltransferase 5)
- DSCAM (DS cell adhesion molecule)
- NR3C1 (nuclear receptor subfamily 3 group C member 1)
- IFIT3 (interferon induced protein with tetratricopeptide repeats 3)
- PDE4D (phosphodiesterase 4D)
- ERC2 (ELKS/RAB6-interacting/CAST family member 2)
- CEACAM6 (CEA cell adhesion molecule 6)
- OGA (O-GlcNAcase)
- NPTN (neuroplastin)
- DICER1 (dicer 1, ribonuclease III)
- KMT2C (lysine methyltransferase 2C)
- RICTOR (RPTOR independent companion of MTOR complex 2)
- PICALM (phosphatidylinositol binding clathrin assembly protein)
- CYP1B1 (cytochrome P450 family 1 subfamily B member 1)
- MAP4K5 (mitogen-activated protein kinase kinase kinase kinase 5)
- KTN1 (kinectin 1)
- SMURF1 (SMAD specific E3 ubiquitin protein ligase 1)
- ZC3HAV1 (zinc finger CCCH-type containing, antiviral 1)
- EXT1 (exostosin glycosyltransferase 1)
- GRB10 (growth factor receptor bound protein 10)
- UBC (ubiquitin C)
- ACSL3 (acyl-CoA synthetase long chain family member 3)
- TPT1 (tumor protein, translationally-controlled 1)
- TAX1BP1 (Tax1 binding protein 1)
- IQGAP1 (IQ motif containing GTPase activating protein 1)
- SRPK2 (SRSF protein kinase 2)
- ACVR1 (activin A receptor type 1)
- FHIP1A (FHF complex subunit HOOK interacting protein 1A)
- KDM6A (lysine demethylase 6A)
- RBFOX2 (RNA binding fox-1 homolog 2)
- IFIH1 (interferon induced with helicase C domain 1)
- GOLGA4 (golgin A4)
- KYNU (kynureninase)
- NEK7 (NIMA related kinase 7)
- HSPA9 (heat shock protein family A (Hsp70) member 9)
- GCLC (glutamate-cysteine ligase catalytic subunit)
- CD55 (CD55 molecule (Cromer blood group))
- RBM39 (RNA binding motif protein 39)
- SEMA3A (semaphorin 3A)
- RAB8B (RAB8B, member RAS oncogene family)
- FNDC3B (fibronectin type III domain containing 3B)
- MXD1 (MAX dimerization protein 1)
- KDM3A (lysine demethylase 3A)
- PTPN12 (protein tyrosine phosphatase non-receptor type 12)
- RNF149 (ring finger protein 149)
- MEF2A (myocyte enhancer factor 2A)
- SSH2 (slingshot protein phosphatase 2)
- ERO1A (endoplasmic reticulum oxidoreductase 1 alpha)
- PLAUR (plasminogen activator, urokinase receptor)
- MARCHF6 (membrane associated ring-CH-type finger 6)
- ARID4B (AT-rich interaction domain 4B)
- STC1 (stanniocalcin 1)
- BBX (BBX high mobility group box domain containing)
- PTMA (prothymosin alpha)
- ZNF638 (zinc finger protein 638)
- EFNA5 (ephrin A5)
- SPATS2L (spermatogenesis associated serine rich 2 like)
- KDM5B (lysine demethylase 5B)
- ZNFX1 (zinc finger NFX1-type containing 1)
- CTNNA1 (catenin alpha 1)
- TXNRD1 (thioredoxin reductase 1)
- TRA2A (transformer 2 alpha homolog)
- ZEB1 (zinc finger E-box binding homeobox 1)
- H3-3B (H3.3 histone B)
- NPEPPS (aminopeptidase puromycin sensitive)
- RAB10 (RAB10, member RAS oncogene family)
- S100A6 (S100 calcium binding protein A6)
- SLC2A3 (solute carrier family 2 member 3)
- TNIP1 (TNFAIP3 interacting protein 1)
- GNAS (GNAS complex locus)
- PKM (pyruvate kinase M1/2)
- YWHAZ (tyrosine 3-monooxygenase/tryptophan 5-monooxygenase activation protein zeta)
- CAPZA1 (capping actin protein of muscle Z-line subunit alpha 1)
- CANX (calnexin)
- RAB1A (RAB1A, member RAS oncogene family)
- PITPNC1 (phosphatidylinositol transfer protein cytoplasmic 1)
- ZMYND8 (zinc finger MYND-type containing 8)
- ASH1L (ASH1 like histone lysine methyltransferase)
- RABGEF1 (RAB guanine nucleotide exchange factor 1)
- NFE2L2 (NFE2 like bZIP transcription factor 2)
- CDK6 (cyclin dependent kinase 6)
- RPS24 (ribosomal protein S24)
- SNX9 (sorting nexin 9)
- JMJD1C (jumonji domain containing 1C)
- RAB3GAP1 (RAB3 GTPase activating protein catalytic subunit 1)
- DYRK1A (dual specificity tyrosine phosphorylation regulated kinase 1A)
- RB1CC1 (RB1 inducible coiled-coil 1)
- FTH1 (ferritin heavy chain 1)
- CNOT2 (CCR4-NOT transcription complex subunit 2)
- AKAP9 (A-kinase anchoring protein 9)

Gene list: Glycyrrhizic acid_NCI-H2122
Glycyrrhizic acid perturbation in NCI-H2122 cell line (Tahoe Therapeutics)
